Organism: Homo sapiens
Source: CM4AI KOLF21J CRISPRi Gene Perturbation Atlas, Harmonizome

Up-regulated genes (225):
DHRS3, KRT15, MMP20, PLIN3, COX8C, PADI1, TRPC5OS, DYNLT5, MMP19, ELOVL3, RIN1, PGM5, ANGPTL6, BMP8B, VWA7, PRAM1, TLE5, SPINT4, CRYBB3, SLC6A18, SLC7A2, MAN2A2, SYT10, MED14, KRTAP5-8,
CA9, PTGDR, SLC24A5, HTR6, TPH1, SPTAN1, CD27, TRPM2, CYP2A6, CACNG7, GGTA1, CYP2C19, SLITRK1, CCDC13, NPC1L1, PNMT, PSD4, CIST1, SMIM1, NKX2-4, PPM1B, MKX, F5, SNED1, TEX19,
SUN3, MUSK, ACSL6, INCENP, MICALL2, CENPL, GRHL1, FBXO34, LCNL1, FHAD1, ZNF835, AMD1, APBB3, ZGLP1, VTCN1, B3GNT3, PHYHIP, KPNA6, C17orf114, FDX2, BCL2L14, CISH, DNAJC16, PROC, EPHB1,
APOC4, PTGFR, TMEM86A, ANKRD33, PASD1, ZNF366, FANCD2OS, HACD1, SEMA7A, RSPH10B, SLC45A2, GNL3L, CPB2, SPINK13, SERPINB7, STAR, SELE, PNPLA1, TAS1R1, BEND3, ACADL, CA1, HCRTR2, IL11RA, TNFRSF11A,
C1orf53, DRC5, ADAMTS10, RAMP3, FAM161B, UBXN2A, REP15, TF, LOC124900192, MGAM, RTL10, WFDC13, PTPRH, APAF1, RHNO1, GALNTL5, CACNA1E, GTF3C5, WNT11, MPIG6B, LRRC73, LOC122526780, VWC2L, RMI1, LYRM9,
SYCP2, PENK, IRX3, MYO1H, MEGF11, ART4, CCDC187, SPATA3, RDH8, R3HDM1, ZC3H12D, RGPD5, SRRM5, RP1L1, SFRP5, VCX, CPHXL2, APOBEC4, PFKFB1, EIF4EBP3, IL2RA, NMUR2, FBXO8, SPATA31H1, SLC4A1,
SLC24A2, ZNF273, FAM117A, CCNO, TPST2, LDHC, HAUS8, EFCC1, AMH, SFXN3, PID1, DPRX, ARF6, FOXO4, SPIN1, FIMP1, NELL1, SPACA9, FGF22, C8orf76, SOX18, SH2D7, SLC5A1, EGFLAM, ABCD2,
ACKR4, ABCC3, COX7A1, ADAM20, HES4, KCNF1, MIP, CD300A, SHCBP1L, FAM184B, CFAP57, ADGRE5, KLRF1, ASRGL1, CCDC81, H2BC6, ALOX15, PGGHG, TERB1, SBSN, HMX2, CACNA1D, AIPL1, TMEM233, PFKL,
LRRD1, TRIM73, SLC8A3, DNMT3L, OR14A2, PLEKHN1, MYRF, MS4A4E, EIF3CL, FRAT1, CCNI2, FOSL2, DIRAS2, C1QL2, OR56A1, SMLR1, SLC31A2, CMTM1, LAMA3, CALCA, SYNGR4, TP53INP2, RAMP1, NPSR1, ERLIN2

Silenced gene: SREK1
